Organism: Homo sapiens
Source: Enrichr library LINCS L1000 Chem Pert
Set type: genes differentially expressed after treatment with a drug or compound
Resource: https://clue.io/

Up-regulated or higher (83):
AAGAB ABL1 ADAMTS7 ADH5 AKR1C3 ALDH18A1 APOC4 APOE ARIH1 ASGR2 ASRGL1 ATXN10 BATF BCKDK BCL10 BRCA2 BSPRY CACYBP CALU CAPRIN1 CASC3 CCR9 CD47 CDKN2D CEP76
COLQ CRY2 CYLD CYP2W1 DCAF11 DDX18 DICER1 DLGAP4 DMWD DNAH6 DSG2 DTL EML3 FOXC2 G3BP2 GLE1 GORASP2 GPATCH8 GULP1 HSP90B1 HSPH1 IGHM IL17RC INVS ITGB3
JUN KLHL21 MELK MISP MMP1 MSH6 NAXD NIPSNAP1 NOTCH1 NPHP4 NR0B2 NR2F6 NREP PHGDH PLP1 PLXDC1 PMPCA PNLIPRP2 PRDX3 PRDX6 PTK2B PTPN21 RAB27A RITA1 RNASEH2A
RNF34 SGF29 SKIC2 SLC30A10 TADA3 TJAP1 USP22 ZNF586

Down-regulated or lower (49):
- ALDOA (aldolase, fructose-bisphosphate A)
- ALOX5AP (arachidonate 5-lipoxygenase activating protein)
- ANAPC5 (anaphase promoting complex subunit 5)
- APIP (APAF1 interacting protein)
- APOBEC3A (apolipoprotein B mRNA editing enzyme catalytic subunit 3A)
- ARMC9 (armadillo repeat containing 9)
- ASB4 (ankyrin repeat and SOCS box containing 4)
- ATF4 (activating transcription factor 4)
- ATP5PO (ATP synthase peripheral stalk subunit OSCP)
- ATP6V0A1 (ATPase H+ transporting V0 subunit a1)
- ATP6V0A2 (ATPase H+ transporting V0 subunit a2)
- ATP8B2 (ATPase phospholipid transporting 8B2)
- BCL7A (BAF chromatin remodeling complex subunit BCL7A)
- BRD3OS (BRD3 opposite strand)
- CA5BP1 (carbonic anhydrase 5B pseudogene 1)
- CAD (carbamoyl-phosphate synthetase 2, aspartate transcarbamylase, and dihydroorotase)
- CASP10 (caspase 10)
- CCNC (cyclin C)
- CD27 (CD27 molecule)
- CDC14B (cell division cycle 14B)
- CDKN2A (cyclin dependent kinase inhibitor 2A)
- CHML (CHM like Rab escort protein)
- CHN2 (chimerin 2)
- CHRD (chordin)
- CMPK1 (cytidine/uridine monophosphate kinase 1)
- CPNE3 (copine 3)
- DGCR6L (DiGeorge syndrome critical region gene 6 like)
- DKK3 (dickkopf Wnt signaling pathway inhibitor 3)
- DLGAP1 (DLG associated protein 1)
- DUSP7 (dual specificity phosphatase 7)
- EPCAM (epithelial cell adhesion molecule)
- FBXL12 (F-box and leucine rich repeat protein 12)
- GLB1L (galactosidase beta 1 like)
- HDGFL3 (HDGF like 3)
- INTS3 (integrator complex subunit 3)
- IREB2 (iron responsive element binding protein 2)
- IRF1 (interferon regulatory factor 1)
- KLK13 (kallikrein related peptidase 13)
- MYL9 (myosin light chain 9)
- NRSN2 (neurensin 2)
- NRTN (neurturin)
- OXCT1 (3-oxoacid CoA-transferase 1)
- TALDO1 (transaldolase 1)
- TANC2 (tetratricopeptide repeat, ankyrin repeat and coiled-coil containing 2)
- TBC1D16 (TBC1 domain family member 16)
- TERF2IP (TERF2 interacting protein)
- TFEB (transcription factor EB)
- TP53BP1 (tumor protein p53 binding protein 1)
- WASHC3 (WASH complex subunit 3)

Gene list: CPC006 VCAP 6H-bo2 (inhibits rad51)-40.0
